Gene set: Genes Changed In Sst/Npy-expressing Interneurons Of R6/2 Vs WT PMID32681824
Species: Homo sapiens
Database: Enrichr library HDSigDB Human 2021
Study: PMID:32681824
Set type: gene signatures collected for Huntington's disease research
Resource: https://www.hdinhd.org/

Genes (562):
FNDC1 TMX3 SETD2 TRAPPC9 ATP5PO KIDINS220 SNX21 PHLPP1 PCDH11X PHF24 RASA1 DST RNF38 CADM2 SEMA6D SLC22A17 APBB2 REV3L MSI2 GRAMD1B KIAA0825 USP34 NMNAT2 GRM7 ST6GAL2
LRRC7 BASP1 FAM135A LARGE1 NTM PPP1R12A ROBO1 VMP1 CNOT10 ATP11C TRA2A LRRC4C EML6 JAKMIP2 COL25A1 RAB30 CSTF3 IQGAP1 DPP6 RARB ARHGAP32 CST3 KMT2C FAM222A QKI
UBE2D2 PPFIA2 SIL1 RAPH1 HDAC4 SNAP25 PNISR EXT1 SHTN1 CTDSPL TRIM9 SDHA HMGB1 RALGAPB AHI1 CEP112 CSNK1G1 RIMS3 SCN2A RAP1GAP ANK2 ADGRB3 COPG2 MGAT4C KIF21A
SSH2 EXOC4 DGKB TACR1 ANKRD12 CDK14 MYO5A RPH3A MKLN1 RORA THRB DNAH9 FLRT2 RFX3 GPI SGMS1 EPO FGF14 ATAD2B NTNG1 GPR158 FUS BIN1 KAT6B ME1
HDAC9 SHISA9 KLHL29 SRGAP1 RGS7BP IFT88 ROCK1 MACROD2 GABRB3 NTN4 GMDS DGAT1 ATXN7L1 ZNF609 SETBP1 SPOCK1 RBM6 NCALD HSPA8 B3GALT1 TOX DOK6 ZNF804B SNAP91 ADAR
GPC6 SRSF7 TMEM132B FAM184A CDH10 SPTBN4 ZFC3H1 MT-ND2 FYN MARK3 ZNF385B GLP2R KIRREL3 UNC80 RERE STX5 CIT SIK3 NSD2 LRRTM3 RALGAPA2 ATRN GNG2 CTNND2 DLG1
PCLO RIT2 PLCB4 TRIP12 KCNG3 PCDH15 INTS8 PTPN9 KAT6A NRCAM IL1RAPL1 PBX1 EIF2AK4 EPHA4 CDH12 TRAF3IP2 UPP2 PRKCE CLSTN2 NNAT CSPG5 ZNF592 POLB CHD2 NOS1
ATP2C1 ANKRD24 RIMS4 CNTNAP2 KANSL1 GPR88 RAB27B ICA1 FRMPD4 SLC25A23 MID1 NRG3 SCAPER LRRTM4 MYO5B SORCS1 KCNMB2 DLGAP1 ERBB4 GSDME RUFY3 OSBPL6 PLCL2 MAGI2 FAM193A
P2RY14 STRBP SPAG5 NPY NAV3 SH3RF1 MAP7D2 PPP2R2B CSRNP3 RGS17 RIPOR2 SLC25A36 STAT5B ZNRF2 LMTK3 SRGAP3 KLF12 TENM2 HERC4 TOX3 TMEM191C CREBBP SYT6 CPEB3 ST6GALNAC2
DAPK1 STMN1 MEF2C DNAJC1 XPR1 LRRN1 ANO4 TMCC3 RASSF3 TNRC6B PCP4 BCL11B ITPR1 PDZRN4 RABGAP1 FLI1 ANK3 FHIT CPE PTPRD FAM110B ATXN1 ARHGAP39 MAN1A1 DMD
SREK1 ST3GAL4 SNTG1 TBC1D12 MYO9A SLTM EPHA3 PPP3CC RUNX1T1 GPATCH8 MACROD1 OTOF JMJD1C ROBO2 HAP1 MAPK1 PAFAH1B1 CNTN4 ASCC3 MYCBP2 STRN3 DENND1A BAZ2B MAN2A1 RABGAP1L
MBD5 PAM JAKMIP1 PGRMC1 GIGYF2 KLHL32 KCNMA1 BTBD1 SMCHD1 RBM28 CDH9 CMIP TTR NIPSNAP1 GULP1 GHR ENAH RBM25 AMMECR1 ABR NSD3 ATP11B MDGA2 SCG5 CLCN3
CSMD3 EFNA5 PRR16 CDH11 TUSC3 PARD3 DLC1 POU2F1 FOCAD SDK1 USP29 DNAJC6 SLC44A5 KCNC1 CDH20 ESRRG EPHA7 CNTNAP5 WWC1 SCN1A GRID2 PTPRT DZIP1 PDE10A TMEM132D
NELL2 HACD4 TCP11L1 TAF15 KCNC2 GRIN2A LMO4 PHF21A CACNB4 GABRA3 NDST4 DOCK7 KLF8 APBA2 LRIG2 ATP13A3 NCOR1 USP24 PEG3 GALNTL6 EHBP1 GNAS PLEKHA5 ANKRD6 LIMS1
CLPX TTLL5 CSMD2 SBF2 PFKP PMEPA1 TRIP11 HCN1 GSK3B DTD1 RBFOX1 SAMD12 TTLL11 SST NXPH1 NRDC UNC5D CKB RB1 SCG2 MT-ND4 NKAIN2 KIF1A MAPT DNM3
APOE KCNQ1 OXCT1 EPHA10 KCNH7 KHDRBS3 CNTN5 SCN9A QRICH1 UHRF2 ABCC5 GARNL3 THSD7A VWC2L UVRAG CACNA2D1 TTC21B CHRM2 PRRC2C APOO OSBPL9 PTPRN NFASC RALYL TMEFF2
DACH2 ABLIM3 ALK NDFIP1 FGF13 NEBL AFF2 SYN2 MCC UBR2 SCFD2 COLEC12 MPDZ CDC42BPA TANC2 MPP7 KDM4C PPIB EDIL3 COG5 EPC1 ATP9B SSBP4 HHIP ERC2
PAK3 KIF2A ATP2B1 CAMKK2 TXNDC16 ARRB1 NLK CCAR1 BCAS3 NOL4 RAPGEF4 SLC6A1 APC FRMD4A KCNIP4 MDN1 DOCK10 CDH18 AKAP6 APBA1 PHLPP2 TNRC18 ATXN7 UNC79 RPS6KA3
TEF VPS13B ZC3H12B EGFEM1P PTPRS FGFR2 OLFM2 GAS7 ZBTB20 CHSY3 PCDH9 TRIM2 SDCCAG8 MAGI3 LUC7L2 TMEM191B CADPS CCNT2 ZMIZ1 GGNBP2 DLG2 NCAM2 LRCH3 NCOA1 CDH13
MAPK10 SGCZ ERC1 COP1 KLHL1 PTN DLGAP2 UNC5C UBE3C PNKD CBFA2T3 PCDH7 TRPC7 GRIN3A SWT1 CCSER2 UTY ABCA5 RNF217 SNTG2 BAIAP3 PDE4D CHORDC1 CYGB MAGI1
BCLAF1 GABRB1 ADGRL3 DTNB TBC1D30 CNTN6 ASTE1 NETO1 PCDH11Y ZNF608 GRIA4 GRIA1 USP47 KDM6A GOLM2 CLTC LMO3 PPP3CA GRIK1 LRBA IL1RAPL2 TMEM132C PSME4 PDE8A ACAT1
KCNB2 ZNF804A SORBS1 KPNA3 NCOA5 NLGN1 NYAP2 WDFY3 PTPRN2 HTR2C MMP16 SRSF5 AKAP9 FOXP1 EPHA6 LCORL SLC35F4 BRINP3 PIK3CB PI4KA BBX PDE8B DACH1 SOX6 ARHGAP18
MSH3 RTN1 PDE4B DNM2 CAMTA1 RFX7 RNF150 AUTS2 SORBS2 PHKB IGSF21 BTBD9
